Aliskiren_NCI-H1573
Homo sapiens, Harmonizome dataset Tahoe Therapeutics Tahoe 100M Perturbation Atlas

Aliskiren perturbation in NCI-H1573 cell line (Tahoe Therapeutics)

Set type: drug perturbation
Association: gene-drug perturbation associations by differential expression of gene following drug perturbation
Measurement: gene expression by RNA-seq

Increased expression (100):
- PHLDA1 (pleckstrin homology like domain family A member 1)
- ELL2 (elongation factor for RNA polymerase II 2)
- MCL1 (MCL1 apoptosis regulator, BCL2 family member)
- CEMIP (cell migration inducing hyaluronidase 1)
- PDE4D (phosphodiesterase 4D)
- SEMA3C (semaphorin 3C)
- SLTM (SAFB like transcription modulator)
- CES1 (carboxylesterase 1)
- HIVEP2 (HIVEP zinc finger 2)
- FAM13A (family with sequence similarity 13 member A)
- VMP1 (vacuole membrane protein 1)
- ARIH1 (ariadne RBR E3 ubiquitin protein ligase 1)
- INTS6 (integrator complex subunit 6)
- KCNMA1 (potassium calcium-activated channel subfamily M alpha 1)
- AGO2 (argonaute RISC catalytic component 2)
- PM20D1 (peptidase M20 domain containing 1)
- PKM (pyruvate kinase M1/2)
- RUNX1 (RUNX family transcription factor 1)
- MYH9 (myosin heavy chain 9)
- TOP1 (DNA topoisomerase I)
- APLP2 (amyloid beta precursor like protein 2)
- MAP7 (microtubule associated protein 7)
- BRD2 (bromodomain containing 2)
- PCBP2 (poly(rC) binding protein 2)
- BNIP3L (BCL2 interacting protein 3 like)
- MKI67 (marker of proliferation Ki-67)
- GRAMD1B (GRAM domain containing 1B)
- GLS2 (glutaminase 2)
- SPAG9 (sperm associated antigen 9)
- HOMER1 (homer scaffold protein 1)
- TBC1D22A (TBC1 domain family member 22A)
- SIK3 (SIK family kinase 3)
- AP1G1 (adaptor related protein complex 1 subunit gamma 1)
- FTH1 (ferritin heavy chain 1)
- KMT2E (lysine methyltransferase 2E (inactive))
- MCTP1 (multiple C2 and transmembrane domain containing 1)
- DTNA (dystrobrevin alpha)
- HSP90AA1 (heat shock protein 90 alpha family class A member 1)
- FZR1 (fizzy and cell division cycle 20 related 1)
- PABPC1 (poly(A) binding protein cytoplasmic 1)
- LRP12 (LDL receptor related protein 12)
- RPL3 (ribosomal protein L3)
- ETS1 (ETS proto-oncogene 1, transcription factor)
- MSN (moesin)
- SMG1 (SMG1 nonsense mediated mRNA decay associated PI3K related kinase)
- ARRDC3 (arrestin domain containing 3)
- POTEF (POTE ankyrin domain family member F)
- HSPA8 (heat shock protein family A (Hsp70) member 8)
- GAPDH (glyceraldehyde-3-phosphate dehydrogenase)
- CXCL8 (C-X-C motif chemokine ligand 8)
- CAPZA2 (capping actin protein of muscle Z-line subunit alpha 2)
- HSP90AB1 (heat shock protein 90 alpha family class B member 1)
- UBA6 (ubiquitin like modifier activating enzyme 6)
- PITPNC1 (phosphatidylinositol transfer protein cytoplasmic 1)
- FHIP1A (FHF complex subunit HOOK interacting protein 1A)
- CNOT1 (CCR4-NOT transcription complex subunit 1)
- HERC4 (HECT and RLD domain containing E3 ubiquitin protein ligase 4)
- EEF2 (eukaryotic translation elongation factor 2)
- RALGAPA1 (Ral GTPase activating protein catalytic subunit alpha 1)
- NFKB1 (nuclear factor kappa B subunit 1)
- TSC22D2 (TSC22 domain family member 2)
- GBE1 (1,4-alpha-glucan branching enzyme 1)
- NR4A3 (nuclear receptor subfamily 4 group A member 3)
- SLCO4A1 (solute carrier organic anion transporter family member 4A1)
- EEF1A1 (eukaryotic translation elongation factor 1 alpha 1)
- DSCAM (DS cell adhesion molecule)
- EIF4G2 (eukaryotic translation initiation factor 4 gamma 2)
- TES (testin LIM domain protein)
- NR3C1 (nuclear receptor subfamily 3 group C member 1)
- HUWE1 (HECT, UBA and WWE domain containing E3 ubiquitin protein ligase 1)
- BMP6 (bone morphogenetic protein 6)
- ZSWIM6 (zinc finger SWIM-type containing 6)
- HSPD1 (heat shock protein family D (Hsp60) member 1)
- HELZ (helicase with zinc finger)
- CYLD (CYLD lysine 63 deubiquitinase)
- HYOU1 (hypoxia up-regulated 1)
- RPS2 (ribosomal protein S2)
- GPATCH2L (G-patch domain containing 2 like)
- HNRNPDL (heterogeneous nuclear ribonucleoprotein D like)
- MYO1E (myosin IE)
- ITGA2 (integrin subunit alpha 2)
- PPP1R15A (protein phosphatase 1 regulatory subunit 15A)
- AREG (amphiregulin)
- NPTN (neuroplastin)
- ROBO1 (roundabout guidance receptor 1)
- HMGCS1 (3-hydroxy-3-methylglutaryl-CoA synthase 1)
- ATP1B3 (ATPase Na+/K+ transporting subunit beta 3)
- TRIP12 (thyroid hormone receptor interactor 12)
- GSK3B (glycogen synthase kinase 3 beta)
- NAMPT (nicotinamide phosphoribosyltransferase)
- NEDD4L (NEDD4 like E3 ubiquitin protein ligase)
- NABP1 (nucleic acid binding protein 1)
- SMOC1 (SPARC related modular calcium binding 1)
- SPCS2 (signal peptidase complex subunit 2)
- PYGL (glycogen phosphorylase L)
- NSUN6 (NOP2/Sun RNA methyltransferase 6)
- MACC1 (MET transcriptional regulator MACC1)
- KANSL1L (KAT8 regulatory NSL complex subunit 1 like)
- TPM3 (tropomyosin 3)
- EIF5 (eukaryotic translation initiation factor 5)

Decreased expression (100):
TMSB10, ERO1A, LAMC2, CAV1, LMO7, ACTG1, CEACAM5, TPT1, SEMA4B, ZMYND8, ASPH, OSMR, PTPRM, CEACAM6, MYL12A, KRT18, AHNAK, CCND1, CD55, S100A10, PARP14, ATP1B1, HLA-B, BZW1, TRIM56,
KRT7, SLC38A1, SCD, PTGS2, CST3, PATJ, S100A6, PHLDB2, HDLBP, AKR1C1, RAB27B, ACSL3, GNAS, EFNA5, WSB1, CTNND1, BIRC3, LOC112694756, IGFBP5, HSP90B1, RNF213, BIRC6, AGAP1, LDHA, PTMA,
YWHAB, NT5C2, THSD4, ABCC3, GM2A, H1-0, LPP, GNPDA1, ANXA2, RPL34, AHNAK2, KRT19, LAMB3, SCEL, KLF5, PTPN12, IER3, IFI6, ARPC2, PGK1, B2M, TTC3, NCOA7, TNS3, MAP3K5,
ARHGAP32, LIMCH1, RPL35A, KDM3A, KPNB1, NCOA3, BRWD3, EGFR, GOLGA3, SERPINB1, ARF1, GNB1, ID1, PPP2R2A, SHTN1, RAB1A, LANCL2, ABCC1, VDAC1, CALM1, SOD2, TPM4, FOXP1, LRP1B, DSG2
